Pyridoxine (hydrochloride)_J82
Homo sapiens, Harmonizome dataset Tahoe Therapeutics Tahoe 100M Perturbation Atlas

Pyridoxine (hydrochloride) perturbation in J82 cell line (Tahoe Therapeutics)

Set type: drug perturbation
Association: gene-drug perturbation associations by differential expression of gene following drug perturbation
Measurement: gene expression by RNA-seq

Increased expression (100):
SERPINE1, IGFBP3, PLOD2, HSP90AA1, FLNA, MYH9, GAPDH, MT2A, ERBIN, UACA, RPS6, SRRM2, TXNRD1, ENO1, KPNA4, MSN, ITGA2, CD44, INTS6, ADM, TOP2A, DCBLD2, HSP90AB1, ASPH, MT1X,
SP100, MKI67, CALR, SYNE2, MBNL1, PLK2, SMC1A, VCL, BASP1, BCAR3, CALD1, DST, EEF2, AKAP12, STAT1, ACTG1, TPM3, THBS1, NPM1, SEMA3C, DNAJA1, LMO7, MCL1, ITGB1, HUWE1,
VIM, PPP3CA, PEA15, VMP1, PSMD2, LIMA1, EIF2AK2, MAP1B, SET, CALM1, NUCKS1, HNRNPA2B1, IQCJ-SCHIP1, RIMS2, YWHAB, VGLL3, ATAD2, LAMC1, PPFIBP1, EIF5, ZSWIM6, NEDD4L, SH3RF1, MACF1, DOCK5,
CALM2, BRD2, PCLO, SIPA1L1, SPTBN1, APLP2, CLIC4, SON, MPRIP, SUPT16H, TBC1D5, ACTN1, RPS17, MICAL2, CSNK1A1, TLN1, MTAP, CDCP1, PPP1R15A, BPTF, CDC42BPA, WWOX, STIP1, PDLIM5, DNAJC5

Decreased expression (100):
NALF1, TRIO, FN1, ABI3BP, HSPA5, PHACTR1, DLG1, ABCA1, NAMPT, FTH1, SLC12A8, ATP13A3, FNDC3B, SOD2, HLA-B, UGCG, ARFGEF2, PLCB4, NDRG1, F3, CCBE1, ADARB1, ANKRD10, GBE1, MMP12,
B4GALT5, KLF7, DTNA, ZNF432, ZEB2, DEK, SDK1, BCAT1, LDHA, GLIS3, SEC61A1, SULF1, NUP58, LOC112694756, SEMA5A, ANXA2, COL5A1, FNIP1, PIAS2, HSP90B1, YEATS2, WSB1, MARCHF6, UBA6, SLC25A36,
HLA-C, COL5A2, POSTN, CTSD, PIK3C2A, RBM39, TUBB, ERO1A, P4HB, CXCL8, TRPM7, ETS1, CBFA2T2, BHLHE40, SBF2, NFKBIZ, PGK1, ZFR, PLIN2, LMAN1, TNS3, DNAJC3, CADM1, ANKRD33B, AKT3,
CAST, USP9X, ZCCHC7, AFF4, ZHX2, FAR1, TMEM165, RPL35A, BBX, GNB1, DIPK2A, ASXL1, LCORL, IGFBP5, RAI14, AFAP1, TMEM178B, COPB1, TPD52, PPFIA1, OSMR, SAMD12, GLS2, ZMYND8, ADNP
